Organism: Homo sapiens
Source: Enrichr library LINCS L1000 Chem Pert
Set type: genes differentially expressed after treatment with a drug or compound
Resource: https://clue.io/

Up-regulated or higher (109):
DUSP7 SYNE2 IL6ST DNAH6 CD81 MEIS3P1 TPI1 CYLD FAM182B CD8B DSC2 NUBP2 CACNA1I ZNF451 CDKN2D SASH3 ZNF669 STK10 ATP6V0E1 ZNF443 SYDE1 NRF1 EIF3A ABI2 ATP5MJ
LBR SYK FERMT2 GTF2E2 CDKN2A NCR3 GRK6 AVIL BNC2 CA5BP1 ATP5MG HTR5A CNPPD1 ANGEL2 CYP39A1 TGFB2 ADAMTS8 ERG ARID5B GOLGA2 AKT1 GAL APOE PKIG CLN3
NOP14-AS1 PLS1 PDLIM2 CCDC92 CASKIN2 CFH CAPRIN1 KAZN CBLL1 PSMA7 CDK17 IGHM MTMR7 ADCY1 CCDC144A ZNF329 ATP6V0B DPYSL4 TNFRSF11B DYNLL1 SUB1 ASF1B ALOX5AP BMP3 CLU
DCAF11 OR1D2 CCNA2 WWC2 HDLBP ACTL7A NPHP4 IQGAP1 GPAA1 ATP2B3 BAP1 SPAG7 ATN1 MSX1 EBP ANKRD12 ATF2 ITCH BABAM2 ABCA1 BEX4 TAX1BP1 NMT1 JMJD7 APIP
NBR1 MRM1 MAP2K2 C2CD3 IDH2 MIA2 HOMER2 ADCYAP1 EP300

Down-regulated or lower (118):
- ABHD2 (abhydrolase domain containing 2, acylglycerol lipase)
- ACSL5 (acyl-CoA synthetase long chain family member 5)
- ADGRB1 (adhesion G protein-coupled receptor B1)
- AGFG1 (ArfGAP with FG repeats 1)
- AGK (acylglycerol kinase)
- AIF1 (allograft inflammatory factor 1)
- ALCAM (activated leukocyte cell adhesion molecule)
- ANKEF1 (ankyrin repeat and EF-hand domain containing 1)
- ANKRD36B (ankyrin repeat domain 36B)
- ANKRD36BP2 (ankyrin repeat domain 36B pseudogene 2)
- ANXA2P3 (annexin A2 pseudogene 3)
- APC2 (APC regulator of Wnt signaling pathway 2)
- APOOL (apolipoprotein O like)
- ARF1 (ARF GTPase 1)
- ARHGAP35 (Rho GTPase activating protein 35)
- ASAP3 (ArfGAP with SH3 domain, ankyrin repeat and PH domain 3)
- ASB9 (ankyrin repeat and SOCS box containing 9)
- ATG2B (autophagy related 2B)
- ATP2C1 (ATPase secretory pathway Ca2+ transporting 1)
- ATP5F1C (ATP synthase F1 subunit gamma)
- ATP7A (ATPase copper transporting alpha)
- B4GALT7 (beta-1,4-galactosyltransferase 7)
- BAD (BCL2 associated agonist of cell death)
- BAHD1 (bromo adjacent homology domain containing 1)
- BATF (basic leucine zipper ATF-like transcription factor)
- BMP1 (bone morphogenetic protein 1)
- BMP5 (bone morphogenetic protein 5)
- C2CD2 (C2 calcium dependent domain containing 2)
- C9 (complement C9)
- CABIN1 (calcineurin binding protein 1)
- CAMK2G (calcium/calmodulin dependent protein kinase II gamma)
- CAPN2 (calpain 2)
- CASC3 (CASC3 exon junction complex subunit)
- CCNP (cyclin P)
- CD59 (CD59 molecule (CD59 blood group))
- CD84 (CD84 molecule)
- CDH19 (cadherin 19)
- CEP290 (centrosomal protein 290)
- CHI3L2 (chitinase 3 like 2)
- CIB2 (calcium and integrin binding family member 2)
- CLK4 (CDC like kinase 4)
- CRLF2 (cytokine receptor like factor 2)
- CROCC (ciliary rootlet coiled-coil, rootletin)
- CSRNP2 (cysteine and serine rich nuclear protein 2)
- CTTN (cortactin)
- DAXX (death domain associated protein)
- DDX6 (DEAD-box helicase 6)
- DEPDC5 (DEP domain containing 5, GATOR1 subcomplex subunit)
- DKC1 (dyskerin pseudouridine synthase 1)
- DLEC1 (DLEC1 cilia and flagella associated protein)
- DLGAP1 (DLG associated protein 1)
- DNAI1 (dynein axonemal intermediate chain 1)
- DNAJB5 (DnaJ heat shock protein family (Hsp40) member B5)
- DNAJC9 (DnaJ heat shock protein family (Hsp40) member C9)
- DPP6 (dipeptidyl peptidase like 6)
- DSG2 (desmoglein 2)
- DTNA (dystrobrevin alpha)
- DTNB (dystrobrevin beta)
- EFCAB14 (EF-hand calcium binding domain 14)
- EGFR (epidermal growth factor receptor)
- ELOVL1 (ELOVL fatty acid elongase 1)
- EPS8L2 (EPS8 signaling adaptor L2)
- FBN1 (fibrillin 1)
- FCGR2C (Fc gamma receptor IIc (gene/pseudogene))
- FGFR2 (fibroblast growth factor receptor 2)
- FIRRM (FIGNL1 interacting regulator of recombination and mitosis)
- FLNB (filamin B)
- FN1 (fibronectin 1)
- GART (phosphoribosylglycinamide formyltransferase, phosphoribosylglycinamide synthetase, phosphoribosylaminoimidazole synthetase)
- GFRA2 (GDNF family receptor alpha 2)
- GNA11 (G protein subunit alpha 11)
- GNAI1 (G protein subunit alpha i1)
- GPX1 (glutathione peroxidase 1)
- GRAMD4 (GRAM domain containing 4)
- GSK3A (glycogen synthase kinase 3 alpha)
- HGF (hepatocyte growth factor)
- HLA-DRA (major histocompatibility complex, class II, DR alpha)
- HMGCR (3-hydroxy-3-methylglutaryl-CoA reductase)
- HMGCS1 (3-hydroxy-3-methylglutaryl-CoA synthase 1)
- HROB (homologous recombination factor with OB-fold)
- HS3ST1 (heparan sulfate-glucosamine 3-sulfotransferase 1)
- HTR3A (5-hydroxytryptamine receptor 3A)
- IL1R1 (interleukin 1 receptor type 1)
- ITCH (itchy E3 ubiquitin protein ligase)
- ITGA2B (integrin subunit alpha 2b)
- ITGB5 (integrin subunit beta 5)
- KCNF1 (potassium voltage-gated channel modifier subfamily F member 1)
- LMX1B (LIM homeobox transcription factor 1 beta)
- LPGAT1 (lysophosphatidylglycerol acyltransferase 1)
- MRPL19 (mitochondrial ribosomal protein L19)
- MSH6 (mutS homolog 6)
- MYL9 (myosin light chain 9)
- NAXD (NAD(P)HX dehydratase)
- NIPSNAP1 (nipsnap homolog 1)
- NOLC1 (nucleolar and coiled-body phosphoprotein 1)
- NPC1 (NPC intracellular cholesterol transporter 1)
- NPM1 (nucleophosmin 1)
- NRAS (NRAS proto-oncogene, GTPase)
- OXCT1 (3-oxoacid CoA-transferase 1)
- PAICS (phosphoribosylaminoimidazole carboxylase and phosphoribosylaminoimidazolesuccinocarboxamide synthase)
- PIK3R3 (phosphoinositide-3-kinase regulatory subunit 3)
- PRKACA (protein kinase cAMP-activated catalytic subunit alpha)
- PSMG1 (proteasome assembly chaperone 1)
- RBM6 (RNA binding motif protein 6)
- RIGI (RNA sensor RIG-I)
- RPN1 (ribophorin I)
- RRP8 (ribosomal RNA processing 8)
- SMNDC1 (survival motor neuron domain containing 1)
- STAT5B (signal transducer and activator of transcription 5B)
- TARBP1 (tRNA guanosine 2 -O-methyltransferase TARBP1)
- TENT4A (terminal nucleotidyltransferase 4A)
- THAP11 (THAP domain containing 11)
- TMEM242 (transmembrane protein 242)
- TSPAN4 (tetraspanin 4)
- UBE3B (ubiquitin protein ligase E3B)
- URI1 (URI1 prefoldin like chaperone)
- ZMYM2 (zinc finger MYM-type containing 2)
- ZMYND11 (zinc finger MYND-type containing 11)

Gene list: CPC006 VCAP 24H-4-demethoxydaunorubicin hydrochloride (65)-0.08
